Gene set: BRD-K43620258_3,5-dichloro-2-hydroxy-N-(2-methoxy-5-phenylphenyl)benzenesulfonamide_VCAP_24.0_h_80.0_um
Species: Homo sapiens
Database: Harmonizome dataset LINCS L1000 CMAP Signatures of Differentially Expressed Genes for Small Molecules
Set type: small molecule perturbation
Association: gene-small molecule associations by differential expression of gene following small molecule perturbation
Measurement: gene expression by L1000 assay

Increased expression (153):
FAM13A, ATF4, SYNE3, FMO3, ACVR1, PHGDH, IGFBP5, APOLD1, MARS1, TPBG, KLF9, ADM, KRT7, PLVAP, AARS1, SPRY1, TFF1, GRB10, WIPI1, AKR1C2, DDIT3, GTPBP2, JCHAIN, PCK2, MAP1B,
SPINK1, GCLC, FHL1, INHBB, RTN4, KRT8, TARS1, HEY1, ATF3, EVI2B, FBLN2, VCAN, GREM1, NUPR1, RGCC, SULF1, BTG1, PLIN2, TCEA1, AKR1C1, MB, TMEM47, SORBS2, SH3GLB1, SMPDL3A,
KLF4, LYZ, PAWR, ZNF91, TOX3, IGL, VEGFA, TSC22D3, RNF128, PLPP3, IGKC, EGLN3, PPP1R3C, PCK1, RIOK3, NEBL, LMO3, PLPP1, MYCL, CA2, CLIC4, SLC7A5, CARS1, XPOT, SPARC,
ENPP2, EIF4EBP1, SERPINA1, XBP1, YARS1, CD36, SST, AMIGO2, WARS1, FRY, NQO1, DNAJC12, PPARG, CDKN1A, ID1, ANGPTL2, AKR1B10, EGFR, SARS1, AIM2, SLC38A1, CYP1A1, GOT1, SEPTIN10, PCP4,
SGK1, ACKR3, MFAP5, OLFML2A, ARHGEF2, CBS, CRABP2, SIK1, DDIT4, HBB, GFPT1, KYNU, MYOF, NIBAN1, TF, ARMCX1, ID3, CCPG1, MDFIC, SHMT2, RCBTB2, ALB, COXFA4L2, PSAT1, 1060P11.3,
GPC4, A2M, SLC7A11, EPRS1, FABP4, ID4, MICALL1, MTHFD2, CLCA4, TMPRSS3, INHBE, ASPN, GPC3, S100P, SKAP2, AKR1C3, CEBPG, DST, TXNIP, RBP4, FYN, CTH, SEMA6A, COL15A1, ATP1B1,
ADH1B, IGFBP3, PXDC1

Decreased expression (114):
- ABCC4 (ATP binding cassette subfamily C member 4 (PEL blood group))
- ACOT7 (acyl-CoA thioesterase 7)
- ADI1 (acireductone dioxygenase 1)
- AKT1 (AKT serine/threonine kinase 1)
- ATP1B3 (ATPase Na+/K+ transporting subunit beta 3)
- ATP5IF1 (ATP synthase inhibitory factor subunit 1)
- ATP5MC1 (ATP synthase membrane subunit c locus 1)
- ATP5ME (ATP synthase membrane subunit e)
- ATP6V0E2 (ATPase H+ transporting V0 subunit e2)
- B3GNT1
- BDH1 (3-hydroxybutyrate dehydrogenase 1)
- BIRC5 (baculoviral IAP repeat containing 5)
- CALM1 (calmodulin 1)
- CBR3 (carbonyl reductase 3)
- CCNA2 (cyclin A2)
- CCNF (cyclin F)
- CD320 (CD320 molecule)
- CDC45 (cell division cycle 45)
- CENPU (centromere protein U)
- CHEK2 (checkpoint kinase 2)
- CKS2 (CDC28 protein kinase regulatory subunit 2)
- COCH (cochlin)
- COX7B (cytochrome c oxidase subunit 7B)
- CXCL1 (C-X-C motif chemokine ligand 1)
- DCXR (dicarbonyl and L-xylulose reductase)
- DDX39A (DExD-box helicase 39A)
- DHRS7 (dehydrogenase/reductase 7)
- DKK1 (dickkopf Wnt signaling pathway inhibitor 1)
- DNAJA1 (DnaJ heat shock protein family (Hsp40) member A1)
- DTL (denticleless E3 ubiquitin protein ligase adapter)
- EBP (EBP cholestenol delta-isomerase)
- EGR3 (early growth response 3)
- FABP5 (fatty acid binding protein 5)
- FASTKD5 (FASTK mitochondrial RNA regulator 5)
- FEN1 (flap structure-specific endonuclease 1)
- FJX1 (four-jointed box kinase 1)
- FOLR1 (folate receptor alpha)
- GALNT11 (polypeptide N-acetylgalactosaminyltransferase 11)
- GGCT (gamma-glutamylcyclotransferase)
- GGH (gamma-glutamyl hydrolase)
- GINS1 (GINS complex subunit 1)
- GINS2 (GINS complex subunit 2)
- H2AX (H2A.X variant histone)
- H2BC12 (H2B clustered histone 12)
- H2BC12L (H2B clustered histone 12 like)
- H2BC9 (H2B clustered histone 9)
- HMGCS1 (3-hydroxy-3-methylglutaryl-CoA synthase 1)
- HMMR (hyaluronan mediated motility receptor)
- HNRNPD (heterogeneous nuclear ribonucleoprotein D)
- HPRT1 (hypoxanthine phosphoribosyltransferase 1)
- HSPH1 (heat shock protein family H (Hsp110) member 1)
- KPNA2 (karyopherin subunit alpha 2)
- LAGE3 (L antigen family member 3)
- LIG1 (DNA ligase 1)
- LSM5 (LSM5 homolog, U6 small nuclear RNA and mRNA degradation associated)
- LY6E (lymphocyte antigen 6 family member E)
- MAD2L1 (mitotic arrest deficient 2 like 1)
- MCM4 (minichromosome maintenance complex component 4)
- MCM5 (minichromosome maintenance complex component 5)
- MLEC (malectin)
- MPC2 (mitochondrial pyruvate carrier 2)
- MRPL12 (mitochondrial ribosomal protein L12)
- MRPL20 (mitochondrial ribosomal protein L20)
- MXRA7 (matrix remodeling associated 7)
- NAA15 (N-alpha-acetyltransferase 15, NatA auxiliary subunit)
- NCAPD3 (non-SMC condensin II complex subunit D3)
- NDUFA3 (NADH:ubiquinone oxidoreductase subunit A3)
- NEFH (neurofilament heavy chain)
- NME1 (NME/NM23 nucleoside diphosphate kinase 1)
- NME4 (NME/NM23 nucleoside diphosphate kinase 4)
- NOP56 (NOP56 ribonucleoprotein)
- NPY (neuropeptide Y)
- NSG1 (neuronal vesicle trafficking associated 1)
- NUP62 (nucleoporin 62)
- PAICS (phosphoribosylaminoimidazole carboxylase and phosphoribosylaminoimidazolesuccinocarboxamide synthase)
- PBK (PDZ binding kinase)
- PCNA (proliferating cell nuclear antigen)
- PLK1 (polo like kinase 1)
- PNP (purine nucleoside phosphorylase)
- POLE2 (DNA polymerase epsilon 2, accessory subunit)
- POLR2L (RNA polymerase II, I and III subunit L)
- PPIH (peptidylprolyl isomerase H)
- PTGDS (prostaglandin D2 synthase)
- QDPR (quinoid dihydropteridine reductase)
- RALGDS (ral guanine nucleotide dissociation stimulator)
- RAMP1 (receptor activity modifying protein 1)
- RGS4 (regulator of G protein signaling 4)
- RRM2 (ribonucleotide reductase regulatory subunit M2)
- SELENOW (selenoprotein W)
- SLC1A1 (solute carrier family 1 member 1)
- SLC39A4 (solute carrier family 39 member 4)
- SLIRP (SRA stem-loop interacting RNA binding protein)
- SMARCA4 (SWI/SNF related BAF chromatin remodeling complex subunit ATPase 4)
- SMS (spermine synthase)
- SNRNP25 (small nuclear ribonucleoprotein U11/U12 subunit 25)
- SNRPD2 (small nuclear ribonucleoprotein D2 polypeptide)
- SORD (sorbitol dehydrogenase)
- SPINK2 (serine peptidase inhibitor Kazal type 2)
- SRSF2 (serine and arginine rich splicing factor 2)
- STMN1 (stathmin 1)
- TARP (TCR gamma alternate reading frame protein)
- TECR (trans-2,3-enoyl-CoA reductase)
- TMEM109 (transmembrane protein 109)
- TRIP13 (thyroid hormone receptor interactor 13)
- TSPAN8 (tetraspanin 8)
- TSPYL5 (TSPY like 5)
- TUBB (tubulin beta class I)
- TUBB4B (tubulin beta 4B class IVb)
- TYMS (thymidylate synthetase)
- UBE2S (ubiquitin conjugating enzyme E2 S)
- UGCG (UDP-glucose ceramide glucosyltransferase)
- WWTR1 (WW domain containing transcription regulator 1)
- YTHDF2 (YTH N6-methyladenosine RNA binding protein F2)
- ZWINT (ZW10 interacting kinetochore protein)
